BRD-K16290432_-666_A375_6.0_h_10.0_um
Homo sapiens, Harmonizome dataset LINCS L1000 CMAP Signatures of Differentially Expressed Genes for Small Molecules

Set type: small molecule perturbation
Association: gene-small molecule associations by differential expression of gene following small molecule perturbation
Measurement: gene expression by L1000 assay

Increased expression (31):
AARS1 ARHGEF2 ASNS ATF4 CARS1 CDK19 CHAC1 CTH DDIT3 DDIT4 FOXC1 GARS1 HERPUD1 HMOX1 IARS1 KIF14 KLF4 MARS1 MYC NFIL3 PCK2 PMAIP1 PSAT1 SHMT2 SLC7A11
SQSTM1 STC2 TRIB3 XBP1 XPOT YARS1

Decreased expression (6):
- GLUL (glutamate-ammonia ligase)
- PALLD (palladin, cytoskeletal associated protein)
- AURKA (aurora kinase A)
- CEACAM5 (CEA cell adhesion molecule 5)
- FZD5 (frizzled class receptor 5)
- REG3A (regenerating family member 3 alpha)
